Set: BRD-K35098144
Species: Homo sapiens
Database: Harmonizome dataset LINCS L1000 CMAP Chemical Perturbation Consensus Signatures
Set type: small molecule perturbation
Association: gene-small molecule associations by differential expression of gene following small molecule perturbation
Measurement: gene expression by L1000 assay

Increased expression (192):
RPL30, CADPS2, GGH, PTPRO, RPS15, RAD21, GSPT2, PHKB, RHOT1, CEP15, SLC13A3, UMOD, LRRC37A3, DBT, USP33, RPL17, GMNN, VAV3, PPM1A, CLINT1, ISCA1, PLS1, MORF4L1, SMC2, PLEK,
BCHE, RPL27, WDR26, SERPINB7, BTN2A2, RPS24, RYR2, PSMA3, ANKRD46, EHHADH, RPL39, TPMT, RAD54B, RPS7, LTN1, CYP17A1, TEX2, MSRA, RAB11FIP2, CLPX, RPS15A, TPT1, MEIS2, FBXO9, DOCK4,
AK4, CDC23, SLC2A5, ZFR, PAPOLA, COX6C, DCPH1, DPEP1, MSR1, RRM2, FBXO34, ALDH9A1, CKAP2, SSR1, RPLP1, CDK1, SEC23B, SATB1, AOC3, ODAD2, GSTA4, SRSF11, BCL2L14, ATP10B, GAL3ST4,
L2HGDH, USP32P2, SLC12A1, KRIT1, USO1, LONP2, SNX10, DHFR, RPL9, CHTOP, IKZF2, USP15, MTMR6, AP5M1, COPS3, TMED5, TNS1, RNF11, DMXL2, TWF1, NPHS2, LIMK2, EPS15, FMO1, CD46,
SEC61G, ACTR10, VPS4B, BET1, ZFAND6, KPNA2, CYP27B1, NGLY1, ZZZ3, POLR2B, STXBP3, PTK2B, ATAD2, TLR1, NDUFA1, NEK2, DICER1, MAT2B, NTNG1, ZFPM2, NEK7, ACADM, BUB1B, CXCL10, SEC23A,
PDCD10, SNRPA1, MACIR, MRPL39, DERL1, CXADR, PGM3, SLC7A7, SLC15A2, FLCN, VSNL1, HSPA2, RPS13, NUP153, MYO9A, DCP2, CEP135, TTTY15, SH3YL1, RFC4, MAPK1IP1L, DPP6, PCMTD2, SACM1L, MLLT3,
LARS1, POLR2J4, LEPROT, PRR5L, AKTIP, NLGN4X, SRP54, EIF1AY, SMC4, TOR1AIP1, MAN1A2, ARHGEF6, RPS27, GABARAPL2, RAP2C, DDX5, PADI2, AQP2, CDYL, ATG14, HSPA13, HIPK1, PRRG4, PLA2G12A, PIAS1,
EAF2, OSBPL8, PRKAR2B, NOL11, RPS14, PKP2, DENND2D, SLC25A17, SRP9, TAF2, GPSM2, YTHDC2, RNF6, BNIP2, UQCRB, RPS4X, CLDN1

Decreased expression (302):
SERTAD3, MAD1L1, NSMF, NPM3, INO80B, LMX1B, ATP13A1, PRPF19, AMDHD2, PPP6R2, MARK2, DLX6, ZDHHC24, CD151, MLST8, CCDC92, DNASE1L1, STK16, ID1, PPP4C, LCN1, PRPF31, ARPC4, TRMT1, UTS2,
DPM2, SLC12A4, TMEM127, PLEKHA6, ELMO3, CDA, PRMT1, STK25, MXD4, TOM1, NUDT18, SLC16A6, PUS1, KAZALD1, SDC4, SCNN1D, NELFB, SPOUT1, CROCC, PRDM16, UBE2M, PDCD11, TSSC4, PACS2, LFNG,
DDX54, H2AC13, SCCPDH, ENDOG, RAC3, TBC1D22A, AP4M1, OR1A1, LYPLA2, ZNF428, ERCC2, PVR, ZNF787, ASB6, SPHK1, PARVB, GMPPA, GTF2H4, HNRNPUL2, SDF4, CLIC3, ZFP36L1, SYMPK, COLGALT1, FGF17,
ARF5, DHX34, SPPL2B, FZD2, HR, MRPL12, CAPN10, PLXNA3, THOC6, FAAP100, VARS1, CUEDC2, AGPAT2, PLXNA2, PPP1R37, PRDM8, CFAP410, BRMS1, DCPS, RNF25, DBN1, UBE2S, MMS19, FBXL15, ZNHIT2,
H3C1, GPR37L1, PIGO, AP2A2, HSPBP1, PEX16, TRAF4, RFXANK, RNF126P1, OSBPL7, NECTIN2, TMEM222, DAZAP1, VPS51, COQ4, PCDHGB4, MAPRE3, MSX1, PGLS, HRAS, EFNB3, NFKBIA, PLEKHM2, PTGES, PCBP4,
FKBP10, TAOK2, RNF121, TBL3, GPR68, BAG1, RRP9, GBX2, NTN1, TTLL1, RRP7A, RRP1, DNAJC17, ATAD3A, B3GAT3, ANKLE2, NFKBIE, CACNA1G, PPAN, HOXC13, TYMP, TEX261, NOC2L, LMF2, MFAP2,
MED16, UBXN1, MVP, UBIAD1, CRLF1, HTRA2, EMP3, POLR3D, CDK16, FOXC2, TOLLIP, GFER, ARPC1B, GPAA1, WDR18, G6PC3, IL17RC, MUC5B, DVL1, MZT2A, TSKU, GPR35, FBXW4, ZNF324B, FARSA,
SH3TC1, OR1A2, CRIP2, SHMT2, APEH, RHOD, ENG, ATF6B, NAP1L4, SLC35H1, SMAD7, WDR1, SH3BGRL3, MBL1P, MRPL28, PRMT7, PAGE1, MAPK4, NFATC1, BOP1, MPDU1, NAA10, PDGFA, ARL6IP4, TRMT2A,
PJA1, SYNPO2L, HRC, FBXO2, ZNF593, P3H1, RALY, WDR46, AKR1C1, HTT, SFN, IQCE, DDX31, SBF1, POLR1E, PEX10, PNKP, ITPK1, NT5C, BATF, FBRS, EIF3G, PRR4, POU3F3, SIX1,
IFT140, PODXL2, NFKBIL1, STATH, WNT3, FAM50A, SMARCAL1, DISC1, SERPINB5, MED22, EPHB6, THAP4, FSTL4, ULK4, ATP9B, TBX1, ATP2A1, HDAC4, ID3, ZBTB17, TICAM1, ATIC, MNMIP1, MAPK3, POMT2,
GALR2, GRIN2D, URM1, FPGS, RNF126, SLC25A15, JAG2, CPS1, PTK7, FIBP, SNX17, BRD3OS, WNT11, WDR13, KDELR1, GSN, SMYD5, CEP164, CTDSP1, LBX1, EIF4A1, DDX56, ABHD2, DNAJC4, H2AC14,
MAP4K2, SOX9, CD226, AATF, CHRNE, PTCH2, GPS1, AP5Z1, FNDC11, GNB1, AKR1C2, TMC7, NME3, PGAP6, PRB3, SEMA4F, SCN5A, SLC25A42, PIERCE1, PEX5, ZNF668, SNED1, ASAP2, PKP3, NCLN,
POLR2E, MEN1
